Organism: Homo sapiens
Source: Harmonizome dataset CMAP Signatures of Differentially Expressed Genes for Small Molecules
Set type: small molecule perturbation
Association: gene-small molecule associations by differential expression of gene following small molecule perturbation
Measurement: gene expression by microarray

Increased expression (99):
- ABCA2 (ATP binding cassette subfamily A member 2)
- ALDH4A1 (aldehyde dehydrogenase 4 family member A1)
- AMT (aminomethyltransferase)
- ANGEL2 (angel homolog 2)
- B3GALT4 (beta-1,3-galactosyltransferase 4)
- BCKDHB (branched chain keto acid dehydrogenase E1 subunit beta)
- C10orf95 (chromosome 10 open reading frame 95)
- CACNA1I (calcium voltage-gated channel subunit alpha1 I)
- CCRL2 (C-C motif chemokine receptor like 2)
- CD82 (CD82 molecule)
- CEACAM4 (CEA cell adhesion molecule 4)
- CFAP44 (cilia and flagella associated protein 44)
- CHAC1 (ChaC glutathione specific gamma-glutamylcyclotransferase 1)
- CILP (cartilage intermediate layer protein)
- CLCF1 (cardiotrophin like cytokine factor 1)
- CLGN (calmegin)
- CRTC1 (CREB regulated transcription coactivator 1)
- CTSF (cathepsin F)
- CYP2B7P (cytochrome P450 family 2 subfamily B member 7, pseudogene)
- DLGAP4 (DLG associated protein 4)
- DNAJA4 (DnaJ heat shock protein family (Hsp40) member A4)
- DOCK6 (dedicator of cytokinesis 6)
- EDNRA (endothelin receptor type A)
- EIF5 (eukaryotic translation initiation factor 5)
- EPB41L4B (erythrocyte membrane protein band 4.1 like 4B)
- ERCC6 (ERCC excision repair 6, chromatin remodeling factor)
- FFAR2 (free fatty acid receptor 2)
- FHL1 (four and a half LIM domains 1)
- FN1 (fibronectin 1)
- GH1 (growth hormone 1)
- GOSR2 (golgi SNAP receptor complex member 2)
- GPRC5D (G protein-coupled receptor class C group 5 member D)
- HFE (homeostatic iron regulator)
- HLCS (holocarboxylase synthetase)
- HMGA1 (high mobility group AT-hook 1)
- HNRNPH1 (heterogeneous nuclear ribonucleoprotein H1)
- IGHM (immunoglobulin heavy constant mu)
- KLHL20 (kelch like family member 20)
- LAMB3 (laminin subunit beta 3)
- LAMP1 (lysosome associated membrane protein 1)
- LMAN1 (lectin, mannose binding 1)
- LRCH1 (leucine rich repeats and calponin homology domain containing 1)
- LRRC23 (leucine rich repeat containing 23)
- MAPK8 (mitogen-activated protein kinase 8)
- MBD1 (methyl-CpG binding domain protein 1)
- MID1 (midline 1)
- MOCS1 (molybdenum cofactor synthesis 1)
- MTERF4 (mitochondrial transcription termination factor 4)
- MTMR2 (myotubularin related protein 2)
- NEFL (neurofilament light chain)
- NEMP1 (nuclear envelope integral membrane protein 1)
- NFAT5 (nuclear factor of activated T cells 5)
- NIPBL (NIPBL cohesin loading factor)
- NR3C1 (nuclear receptor subfamily 3 group C member 1)
- OAS2 (2'-5'-oligoadenylate synthetase 2)
- OVOL2 (ovo like zinc finger 2)
- PARP16 (poly(ADP-ribose) polymerase family member 16)
- PSG9 (pregnancy specific beta-1-glycoprotein 9)
- PTCRA (pre T cell antigen receptor alpha)
- PTGS1 (prostaglandin-endoperoxide synthase 1)
- PTPN7 (protein tyrosine phosphatase non-receptor type 7)
- RAD50 (RAD50 double strand break repair protein)
- RASAL1 (RAS protein activator like 1)
- RCHY1 (ring finger and CHY zinc finger domain containing 1)
- RHOT1 (ras homolog family member T1)
- RNF125 (ring finger protein 125)
- RPL10L (ribosomal protein L10 like)
- RPL13P5 (ribosomal protein L13 pseudogene 5)
- RPS2 (ribosomal protein S2)
- SAMSN1 (SAM domain, SH3 domain and nuclear localization signals 1)
- SAPCD1 (suppressor APC domain containing 1)
- SETD4 (SET domain containing 4)
- SH3BP2 (SH3 domain binding protein 2)
- SIGLEC7 (sialic acid binding Ig like lectin 7)
- SLC17A2 (solute carrier family 17 member 2)
- SLC17A7 (solute carrier family 17 member 7)
- SLC5A2 (solute carrier family 5 member 2)
- SRRT (serrate, RNA effector molecule)
- STX2 (syntaxin 2)
- SYN2 (synapsin II)
- TBC1D17 (TBC1 domain family member 17)
- TESC (tescalcin)
- THRA (thyroid hormone receptor alpha)
- TLR5 (toll like receptor 5)
- TMEM144 (transmembrane protein 144)
- TMEM259 (transmembrane protein 259)
- TMOD1 (tropomodulin 1)
- TNC (tenascin C)
- TPD52 (tumor protein D52)
- VPS13B (vacuolar protein sorting 13 homolog B)
- WDFY3 (WD repeat and FYVE domain containing 3)
- WIPF1 (WAS/WASL interacting protein family member 1)
- XRCC4 (X-ray repair cross complementing 4)
- XYLT1 (xylosyltransferase 1)
- ZFP36L2 (ZFP36 like 2 zinc finger CCCH-type)
- ZNF134 (zinc finger protein 134)
- ZNF22 (zinc finger protein 22)
- ZNF37BP (zinc finger protein 37B, pseudogene)
- ZSCAN32 (zinc finger and SCAN domain containing 32)

Decreased expression (94):
ABHD18 ACADS ACTG2 ARHGAP4 ARSB ASB9 ASH1L ATP8B2 BMP4 BRAF C19orf73 C1orf35 CCDC25 CCNT1 CCT6B CHST11 CLCN6 CLDN15 CSF1R DEF6 DIP2A DOC2A DUSP2 EGFL7 EPN3
ERCC5 ERN1 FADS2 FAM131A FGD1 GABRB2 GNG4 GNG7 GRTP1 H2AC13 HERC6 HIRA JADE3 KDM5C KLHL25 KPTN LRRC37A2 LRRC61 LTBP2 MAN2C1 MBTPS2 MC1R MTHFSD MVP NCS1
NKX3-2 NPIPB15 NUDT18 OLFML2A ORAI3 PC PIGZ PLEKHA6 PLEKHO2 PRKCE PRPH RAD54L2 RFTN1 RHBDD3 RIN2 RNF126P1 RNF2 RNPEPL1 RPH3AL SERPINA5 SIGIRR SKIC2 SLC7A9 SMPDL3B ST3GAL1
STEAP3 STIM1 TDRD1 TEAD3 TRAF2 TRPC1 USP19 ZCWPW1 ZNF165 ZNF212 ZNF254 ZNF282 ZNF32 ZNF350 ZNF395 ZNF423 ZNF442 ZNF557 ZSCAN26

Gene set: khellin-1504
